Organism: Rattus norvegicus
Source: Enrichr library DrugMatrix
Set type: genes differentially expressed in rat or human cells and tissues after a compound
Resource: https://ntp.niehs.nih.gov/drugmatrix/

Up-regulated or higher (346):
Abcb6, Abhd18, Acadl, Acadm, Acp6, Acsl1, Acta1, Actn2, Agpat1, Aifm1, Akt1, Alkbh3, Anapc2, Anxa5, Ap1s2, Ap2m1, Apoe, Araf, Arhgap21, Arid2, Arl6ip5, Atp5f1d, Atp5mc2, Atp5pb, Atp5po,
Bag3, Bckdhb, Bckdk, Bhlhe41, Bloc1s2, Bola1, Bola3, Bri3, Bsg, C1h11orf58, Casq2, Cast, Cavin3, Ccdc126, Ccdc80, Cd36, Cd63, Cdc5l, Chchd3, Ciapin1, Cisd1, Cisd3, Cited4, Clic4, Clpp,
Cmc1, Coa5, Col4a1, Cops4, Coq10a, Coq3, Cox10, Cox14, Cox5a, Cox7a2l, Cox7b, Cpt2, Cryab, Csrp3, Cstb, Ctbp1, Ctsd, Cuta, Cyb5b, Cycs, Dcn, Ddc, Ddx1, Dennd2b, Depp1,
Derl1, Dhrs11, Dhrs7c, Dio1, Dlat, Dlc1, Dmac1, Dnajc15, Dohh, Dsp, Dynll1, Ehd4, Eif2s3, Eif4e2, Emc10, Exosc4, Fads3, Fam76a, Fh, Fkbp1a, Fmc1, Fuom, Gadd45a, Gadd45gip1, Gipc2,
Gmpr, Gpat4, Gpc1, Gpx3, Grn, Grpel1, H1f0, Hacd1, Hcfc1r1, Hectd1, Herpud1, Hfe, Hhatl, Hmga2, Hmgn3, Hspb6, Hspb8, Htra1, Idh3g, Immt, Ints14, Irf2bpl, Isg20l1, Itpa, Ivns1abp,
Jtb, Kansl2, Kat2b, Kcnt1, Kctd9, Kgd4, Khk, Klc1, Klc4, Kmt2b, Lamb2, Lamtor1, Laptm4b, Ldb3, Ldhal1, Ldhb, Lix1l, LOC100125365, Lrpprc, Map2k5, Mapk6, Mcee, Mcrip2, Mdh1, Mdh2,
Mfap5, Mmp15, Mpc1, Mpst, Mrpl14, Mrpl17, Mrpl32, Mrpl42, Mrps18b, Mrps23, Mrps25, Mrps9, Mtarc2, Mybpc3, Mypn, Nap1l4, Naxe, Ncln, Ndrg4, Ndufa3, Ndufaf8, Ndufb10, Ndufb11, Ndufb8, Ndufs7,
Nedd4, Nedd8, Nek7, Neurl2, Nexn, Nipsnap1, Npc2, Nr1d2, Ntmt1, Obscn, Osbpl9, Oxa1l, P4hb, Pacsin3, Paxx, Pccb, Pcolce, Pdk1, Pdlim1, Pdp1, Pdrg1, Pfdn1, Pfkm, Pgm2, Phb2,
Phlda1, Phldb1, Phpt1, Pkp2, Pla2g5, Plaat3, Plekhf1, Plin3, Plpp7, Pnpla2, Poglut3, Pola2, Polr2g, Postn, Ppa1, Ppargc1a, Ppif, Ppp1ca, Ppp1cb, Ppp1cc, Ppp2r1b, Ppp3r1, Praf2, Prap1, Prdx1,
Prdx2, Prpf6, Psma6, Psmb3, Psmb7, Psmc1, Psmc2, Psmd11, Psmd3, Psme1, Ptgr1, Ptp4a3, Pttg1ip, Rab11a, Rack1, Rangrf, Rbpms2, Rcan2, Retsat, RGD1561181, RGD1564906, Rheb, Rhoc, Rhot1, Rmnd5a,
Rnf10, Rnf114, Rpl10, Rpl12, Rpl32, Rpl39, Rps10, Rps17, Rps19, Rps3a, Rps6, Rraga, Rtcb, Rtl8a, Rxrg, S100a1, S100a4, S100g, Samm50, Sar1b, Sbk1, Schip1, Selenow, Serf2, Serpinh1,
Sert1, Setd5, Sgta, Sh2b1, Sh3bgr, Shmt2, Sirt5, Slain2, Slc12a7, Slc16a1, Slc25a20, Slc25a3, Slc25a4, Slpi, Smad5, Smim7, Smpd1, Smyd2, Sod1, Spink8, Spop, Src, Srsf5, St3gal5, Stk38,
Stmp1, Sub1, Synj2, Tbca, Tcea3, Tceal9, Thada, Timm13, Timm23, Tjp1, Tle5, Tmed7, Tmem126a, Tmem134, Tmem141, Tmem14c, Tmem223, Tmem256, Tmem41a, Tmem50a, Tmem65, Tmem82, Tnni3k, Tob2, Tpm4,
Trim35, Trim63, Tsen34, Ttn, Tuba1b, Txn1, Ube2b, Ucp2, Unc119, Uqcc2, Urod, Usp2, Vdac2, Vegfb, Vnn1, Vps29, Wbp2, Wdr11, Wipf3, Xirp1, Ypel3

Down-regulated or lower (253):
Ppp2ca Hadhb Ccn2 Ltbp4 Podxl Hmgn1 Cox8b Anapc5 Mylk3 S100a16 Tmod1 Baat Atp9b LOC690109 Son Inhbe Timm10 Sulf2 Plaa Cpt1b Cul3 Ier2 Fos Rnps1 Sparc
Atp5f1c Ppp1r3c Manf Ppp1r18 Selenoh Micos10 Ndufs2 Rock2 Atp5mc1 Hddc3 Ifrd1 Nomo1 Fam162a Rad23b Col6a3 Itga7 Cxxc5 Sdcbp Pabir1 Adsl Crym Tpt1 Nop53 Inpp5a Tspan3
Gpr21 Churc1 Mag Ppp2r5e Txnip Pitrm1 Popdc2 St3gal6 Ndufs6 Fermt2 Mfge8 RT1-Da Stmn1 Glod5 Pcca Mrps5 Ccnd2 Ndufv2 Pxdn Wbp1l Cxcl12 Snx5 Pxmp2 Rpsa Egln1
Mrpl41 Palm2akap2 Auh Suclg1 Sypl1 Hnrnpm Actr10 Tmcc2 Dram2 Etfb Ptpn11 Lmod2 Qki Aldh6a1 Vegfa Tacr1 Bag1 Atp1b1 Pcbp1 Tmpo Itgb1bp2 Fth1 Rrbp1 Napa Akr1a1
Uqcrh Atp6v1c1 Emc6 Hrg Guk1 Eef1b2 Ndufb5 Tcp11l2 Hsbp1 Tpd52l1 Ppp2cb Mtmr2 Ugp2 Penk Dync1i2 Bmal1 Nudt3 Cav1 Mrpl4 Nme2 Tcp1 Dyrk2 Nptxr Pecr Rab29
RGD1565157 Macrod1 Rbm39 Raly Clpx Klf4 Etf1 Clta Tppp3 Hdip1 Ehd2 Vps72 Cpd Igfbp5 Glul Psme2 Rps8 Rere Pts Nfib Irf9 Tnfsf12 Tcf4 Ckm Vamp5
Fam120a Stat3 Tgm2 Rpl6 Atp5f1a Sorbs1 Rps20 Sorbs2 Dst Nudt4 Hspa5 Tubb4b Eln Ube2j2 Fundc1 Dab2ip Vdac3 Gnb1 Pmm2 Fabp4 Prph Pln Tagln2 Ddx6 Babam2
Prkar1a Ybx3 Hopx Ccng1 Bcas2 Pklr Atp5mc3 Amfr Tns1 Sdhb Kank1 Tpm1 Btg2 Eif5 G0s2 Smap2 Rps11 Chpt1 Cdc42 Cdc50a Zc3h15-ps3 Uba2 Fhl2 Tceal8 Hibadh
Mims1 Ndufa10l1 Rab5if Perp Pdia3 Lsm14a Ubqln4 Pnrc1 Tsc22d1 Acta2 Fyttd1 Sod2 Hadh Akap17a Dusp3 Sgcb Adora3 Ldaf1 Ybx1 Ikzf5 Acaa2 Ppp1r9b Rrad Larp7 Folr1
Acot13 Acd Rnase4 Esd Col4a5 Tmod3 Pacc1 Ccl6 Nrbp2 Acat1 Cdipt Zfand6 C1qc Mrps35 Mgp Cox6a2 Apoo Ndufa5 Acss2 Dars1 Rpl23 Ibsp Nptn Psmb9 Vps51
Nlgn2 Zfp36l1 Arf4

Set: Phentolamine-44 mg/kg in Saline-Rat-Heart-3d
